# ZNF689

Organism: Homo sapiens
Source: CM4AI KOLF21J CRISPRi Gene Perturbation Atlas, Harmonizome

Up-regulated genes (200):
AADACL3, ABCD2, ACCSL, ACE2, ACER1, ACSL6, ADA2, ADGRF5, ADRB3, ALOX15, ANKRD62, APOOL, ARGFX, ARMH2, ASB10, ASB9, ASIC1, ATOH8, ATPAF1, B3GALT2, BAHCC1, BMP3, BOK, C11orf91, C17orf78,
C20orf202, C4BPA, C5orf52, C8orf90, CA1, CACNA1S, CAMK2A, CAMSAP3, CASP5, CCDC198, CCNB3, CDH10, CELA2A, CH25H, CHIA, CLDN22, CLIC5, CNGB3, CPD, CPSF4L, CREB5, CSTA, DENND2D, DNAH2, DNAJC22,
DNASE1L2, DRD2, EBF3, ELF4, EMILIN3, EMX2, ENTHD1, ENTPD3, ENTPD8, EPHA4, EPHB3, ERCC6L2, FAM76B, FAM90A26, FCAR, FCN3, FIBIN, FMOD, FNDC1, FNDC9, FOXD1, FOXQ1, FUT2, GC, GIPC3,
GJB3, GJD2, GK5, GLB1L2, GML, GPD1, GPR78, H2BC1, HARBI1, HBD, HNF1A, HOXD3, HR, HSPA1L, HSPB9, IDO2, IHO1, INA, INSM1, ISL2, KCNA3, KCNG2, KCNJ15, KCNQ4, KCTD8,
KLF4, KLK3, KLRF2, KLRK1, KPNA6, KPNA7, KPTN, LAMB3, LGALS9, LRG1, LRRC66, LYVE1, MINDY4B, MMP3, MRPL47, MRPS7, MT1G, MYEOV, MYLK2, NAT2, NEK5, NFILZ, NFIX, NFYC, OR10A2,
OR52I2, OR56A3, OR5V1, OTOA, OTOP2, OTOR, OXGR1, PASD1, PCDHB12, PCDHGB3, PDCD5, PDE7B, PHGR1, POFUT4, POLR3H, POP1, PPP4R3C, PPT2, PRR3, PRRT4, PRSS51, PSD2, PTGER1, PTPN9, PTPRK,
RABGAP1, RABIF, RAG1, REN, RFPL3, RGS21, RHCG, RHOXF2, RLBP1, RNF112, RPS19, RSPH10B, SERPINA10, SERPINA5, SH2D6, SLC11A1, SLC2A2, SLCO2B1, SMIM38, SMLR1, SPMAP1, SPMIP1, ST18, ST6GALNAC2, STMN4,
STMND1, SUGP2, SURF4, SYNPR, TAS2R13, TBX3, TCIRG1, TCP11, THRSP, TNIP1, TP53AIP1, TRADD, TRIM74, TSHZ1, TSPAN19, TTC7A, UBA7, ULBP1, UROC1, USF3, VSX1, VWA3B, WNT9B, ZFP90, ZNF705B
